Gene list: Genes Up-Regulated In Vehicle Treated PBMCs From Friedreich Ataxia Carriers Vs Controls GSE30933
Species: Mus musculus
Database: Enrichr library HDSigDB Mouse 2021
Study: GSE30933
Set type: gene signatures collected for Huntington's disease research
Resource: https://www.hdinhd.org/

Genes (393):
Mbd6, Slc38a7, Atp13a1, B4galt1, Sft2d3, Eepd1, Lair1, Tnnt1, Zmynd10, Gmppa, Faah, Pced1a, Gab3, Cnksr3, Scnn1a, Adam22, Bricd5, Renbp, Snx24, Tmem80, Ltbp4, Gpr162, Nfkbid, Rnase1, Nagk,
Jup, Accs, Lrch4, Osbpl7, Taf10, Nrep, Lrrc9, Rgs12, Rcn3, Colec12, Zyx, Evi2, Hspa1l, Fam3a, Rbm43, Npepl1, Josd2, Asgr2, Ssh3, Adamtsl4, Apbb3, Timp1, Cacna2d4, Man1b1, Atp6v0a1,
Nadk, Wdr81, Cideb, Arhgef40, Clip2, Marchf2, Snapc2, Tspan4, Serpinf2, Slc16a11, Amt, Ncf4, Rgl2, Scnm1, Aspscr1, Nubp1, Rassf7, Tagln, Cog4, Ttyh2, Ldoc1, Ada, Idh3g, Cfp, Clptm1,
Celf6, C1qtnf6, Myo1f, Glra1, Mgat1, Tyk2, Slc33a2, Atp1b1, Rnf125, Zdhhc7, Map3k6, Atg16l2, Dcxr, Myo9b, Hmgcl, Nat8f6, Tst, Adora3, Rab4b, Dpep2, Map4k1, Fam234a, Piezo1, Gtpbp2, Stmn3,
Rnpep, Rassf4, Sf3a2, Tnfrsf1b, Trmt1, Ucp2, Nupr1, Myo7a, Niban3, Cog1, Dpp7, Fcgrt, Slc25a34, Gpbar1, Msr1, Vkorc1, Lmna, Pycard, Arhgef11, Pygb, Hk3, Paqr4, Pax8, Exoc3, Selenoo,
Krt73, Slc67a1, Ankhd1, Crtap, Gorasp1, Adhfe1, Adam15, C5ar1, Ccs, Tmub2, Nmral1, Slc29a3, Dnaaf6, Mgll, Scamp2, Rbp7, Eef1akmt3, Grn, Kif18a, Clec11a, Rhog, Abcc5, Arhgap27, Gabbr1, Snx8,
Nudt16, Hgs, Igflr1, Vegfb, Loxl3, Gdpd5, Abtb1, Rrbp1, Spata20, Snhg11, Pf4, Glb1, Mcoln1, Shkbp1, Lgals2, Slc26a11, Plcb2, Nisch, Cdh23, Asah1, Bag6, Cat, Dok2, Parp10, Kifc2,
Lrsam1, Plcd1, Relch, Gdi1, M1ap, Tmem255b, Flcn, Tmem219, Sh2d4b, Plec, Axl, Nadsyn1, Rnf166, Tmem143, Rnf123, Slc12a9, Ascl4, Wdr13, Arid3a, Metrnl, P3h1, Rnase6, Nrros, Rprml, Cdk10,
Pomt1, Eda, Pla2g15, Arhgap4, Marco, Adk, Aldh3b1, Adck5, Plxna3, Gas6, Sfswap, Slc37a2, Tubgcp6, Tpra1, Capg, Cyth4, Best1, Nod2, Hrh1, Col6a2, Triobp, Mtx2, Ptms, Psap, Ap2m1,
Stxbp2, Nsun5, Camkk2, Dynlrb1, Arhgap30, Iffo1, Tcf25, Dhrs9, Tnk2, Lpar6, Cd4, Abhd4, Il10, Kmt5c, Trim47, Cdk5rap3, Tspan32, Dido1, Ophn1, Nsmf, Arhgef2, Man2c1, Lamtor4, Zbtb40, Cryzl1,
Dgcr6, Nudt14, Galk1, Trpm4, Cpsf1, Top3b, Hectd3, Gaa, Acadvl, Rilp, Id3, Ehd4, Dennd1c, Tfpt, Igfbp4, Gba2, Phykpl, Rtn4r, Arhgap33, Lrrc45, Cstf3, Hemk1, Rnase4, Ang6, Mad1l1,
Apobr, Olfm1, Avpi1, Lgals1, Sh3tc1, Tcirg1, Orai3, Strn4, Bscl2, Emp1, Comt, Tubg2, Tmem175, Tmem120a, Fam193b, Cacna2d3, Osgin1, Krt72, Nrbp2, Id2, Arpc4, Lyl1, Rnh1, Gnai2, Ddah2,
Med25, Sult1a1, Noxa1, Irf2bp2, Tab1, Acap3, Dnajb2, Pcdha2, Uckl1, Pstpip1, Tmc8, Zbtb48, Timm17b, Shfl, Mical1, Parvg, Camk1d, Rab24, Ifi27l2b, Ripk3, Ypel3, Flad1, Camk1, Ctsd, Sorbs3,
Map3k3, Def8, Rnpepl1, Eif5a, Slc27a1, Dbp, Gpr35, Spsb3, Itga5, Tpm2, Dagla, Itsn1, Elf4, Pilrb2, Plekho2, Ttc21a, Spatc1l, Scarb1, Vav2, Sigirr, P2rx1, Rps16, Vps28, Pnpla7, Uba7,
Rasal1, Gsdma2, Lztr1, Olig1, Tagap, Agap3, Trem2, Idh2, Tbc1d10c, Ptcd1, Fes, Pfkfb4, Zgpat, Hcst, Csad, Cbr3, Sharpin, Tmem234, Tmc6, Cuedc1, Sds, Bmp2k, Atp6v0c, Pacs2, Trip6,
Lgmn, Tom1, Gpx1, Jaml, Slc25a19, Mib2, Ly86, Alg3, Slc27a3, Prlr, Pigq, Mob3a, Bmf, Chst13, Slc26a6, Ano10, Nlrp3, Capn3
